H2BC12
Homo sapiens, Harmonizome dataset LINCS L1000 CMAP CRISPR Knockout Consensus Signatures

H2B clustered histone 12 (NCBI Entrez Gene Database, 85236)

Link: https://ncbi.nlm.nih.gov/gene/85236
Set type: gene perturbation
Association: gene-gene associations by differential expression of gene A following perturbation of gene B
Measurement: gene expression by L1000 assay

Increased expression (250):
SSBP2, LCN2, HSPB1, CHAC1, HOXC6, CXCL8, CXCL1, CTSZ, THBS4, CLEC11A, TPM4, PLIN3, CCN2, GPRC5A, AGR2, XPO7, CRABP2, C1R, PXDN, HMGCS1, RETREG1, SC5D, CEACAM5, S100A11, CA12,
POU2AF1, IFITM2, ALDH1A3, ELN, G0S2, CCL20, AK1, PITX3, SCNN1A, SPON2, IFITM3, STEAP1, ESR1, HNRNPA0, GPSM2, SRPX2, GSTP1, PTPN13, KLK10, H1-0, ZMAT3, UGCG, BBLN, BMP2, FSTL1,
KANK2, PLTP, SLC19A2, AEBP1, STK39, FCGR2B, KLK11, NAT1, ECM1, PLBD1, HMOX1, POLR2L, EMP1, PDGFRL, MLF1, ASCL1, SASH3, INSR, TUBA4A, FOXD1, PTGES, CPM, CD99, RAB8A, BCL7B,
MYO6, BGN, MLXIP, ASNS, ELF3, IRX5, SH3BGRL3, COL6A2, KLF7, BIN1, HIVEP2, DEPTOR, SMAD7, COX7A1, LAT2, PDZK1IP1, LRRFIP1, ARMCX2, TMBIM1, COL6A3, ELK3, ITGBL1, TXNDC9, WDTC1, LAMA2,
CALCA, MYO5C, RHOB, LSM5, HIP1, HSD17B12, FLRT3, SDC2, ACP5, MGP, ZNF329, MCOLN1, ZNF91, SULT2B1, EFEMP1, GLTP, SIX1, CRY1, FKBP10, NSMF, MZB1, DNTT, BAHCC1, NPY, STAT3,
ARHGDIB, TENM4, GATAD2A, P2RX5, ISLR, TACC1, NINJ2, YWHAB, CYP1B1, ICAM2, CD320, SLC43A3, SIM2, SNRPD1, RHCG, AKAP8, LBH, NT5C2, AP2A2, C1S, BTG2, COMP, SLC39A4, TRAPPC3, LTBP2,
DHX8, BCL3, NUTF2, COL14A1, SERPING1, CASP10, ATP5F1D, HCLS1, BIK, CEMIP, RETREG3, TTC9, TGM1, RBPMS, EFNB2, CLIP2, CRK, RAG1, AMFR, ZSCAN18, MXRA5, MFAP4, DLST, CD9, KLK12,
COL1A1, EEIG1, EFEMP2, NRIP3, CD82, SLIT2, SLC7A11, ZNF217, RIOK3, LAPTM5, MGLL, RAPSN, ARHGAP32, PIN1, CCL13, STK3, BTK, ZNF423, SF3A2, TBC1D9B, NMRK1, HDAC5, EIF1AX, CACYBP, BMP4,
NYNRIN, PGGHG, CCNA2, S100A8, PAIP1, IGFBP6, ALOX5, KDSR, PRDX2, ZC2HC1A, NFIC, RAD23B, CASP2, MAOA, PTP4A2, SCEL, AMOTL2, TNS1, SFRP4, PKN1, ADGRL2, COL6A1, BPGM, MAN1C1, ABCC5,
SH3GL1, SERINC5, BARD1, ADCY9, ITGA4, TSPYL5, SLC35E1, CACNA2D2, NMB, GAS6, STK38L, MXRA8, PPP3R1, TREM2, FPGS, PAMR1, IGLL1, TCL1B, USP4, IFITM1, UBE2S, MAP2K2, AFF1, XYLT1, CLDN4

Decreased expression (250):
CXCL10, DNAJA3, CXCL9, CXCL11, SERPINA1, CA2, RNF128, GSTA1, HERPUD1, DMD, IFI44L, ADO, RGCC, TNFSF10, PCK1, KRT5, CD40, CXCL13, IDO1, PAN2, GJA1, GBP1, PDE4B, IFIT1, L1CAM,
WARS1, SCGB1D2, ADAMDEC1, HPGD, IRF8, MARCKS, SLC26A3, ARNT2, DAXX, IFI27, CEACAM1, CADM1, UGT2A3, LGALS2, PRTN3, CST7, CD36, HCRT, PRAME, HMGCS2, SLC16A1, DSP, ZNF395, AKR1C3, ORC1,
SEMA6A, TFEC, EGR2, SPRED2, NR5A2, HSD17B2, TLR4, CXADR, MAP7, IRS2, CD83, RAPGEF4, PDZK1, GRB7, PPA1, RPL10, ADH1C, CLC, AGTR1, FABP1, IVNS1ABP, GCH1, MYBL1, CDC42EP3, CHN1,
SI, PBLD, CCL5, UGT2B28, AADAC, DUSP2, UGT2B15, RRAS2, HEY1, ENPEP, APOD, GRIA2, SCGB2A2, CXCR4, CAMK2N1, A1CF, NEDD9, SCGB2A1, SOX9, KRT8, JCHAIN, CD86, APOB, BAMBI, CCL8,
IL10RA, MAF, SEC14L1, GPM6A, BTG3, SHC1, MAMLD1, RUNDC3B, ASPH, UGT2B17, ALDH1A1, ASXL2, GABRP, KLF4, MTTP, PEG3, CELSR1, SNAP25, COL15A1, PON3, KRT23, SLC39A14, SLC17A4, SLC17A3, OAS2,
CLCA1, DDX17, NTRK2, SLC6A8, INHBB, ADAM28, ADH1B, MEP1A, SULT2A1, ABCC2, TSC22D1, CD48, GPR65, FABP7, APOA1, CYP3A5, SLC26A2, CALML5, ZBTB20, GDI2, BASP1, EPAS1, ITIH2, ABCB1, UGT2B4,
SH3BGRL, GZMA, CKS1B, ALDOB, C1orf115, ALDH6A1, ABCG2, IFI6, SLC38A2, KRT17, PFKP, FGFR2, LXN, SLC27A2, SLC2A2, CREB3L2, PDK4, MYBPC1, ENPP1, MAOB, FGFR3, APOC3, PPP3CA, EML4, PLIN2,
KLRK1, GCK, ST3GAL6, CPS1, ISG15, RSAD2, RGS1, S100A10, LRP2, LYST, TBX3, WFDC1, KMO, STK10, CD59, ADM, IFIH1, NUAK1, GSDMB, APOBEC3G, ALB, CPA3, CALD1, FKBP11, NSUN6,
IFI44, ZG16, RALB, SGK1, FXYD3, GLUD2, TSPAN7, PBX1, HNMT, MXI1, MPO, MARCHF1, DKK1, CYP2C8, FKBP4, SLC5A6, DIPK1A, CYP2C9, APOBEC3B, SLC38A1, SNX10, IFNG, LINC00623, GIPC2, GBA3,
HLA-DRA, CYP3A4, FOXN3, RPS6KA5, PEA15, KYNU, ATP5F1C, TNIK, KRT14, UCK2, GPR18, TAF1D, SORBS1, NTS, AZGP1, CLEC2D, CD69, GZMB, KANK1, GPX2, ANGPTL3, TDP2, CD1D, PLPPR1, SIK1
